Gene set: CRCGN016_MCF10A.TP53.M_24H:J12
Species: Homo sapiens
Database: Harmonizome dataset Carcinogenome Chemical Perturbation Carcinogenicity Signatures
Description: dimethylnitrosamine 11.03 um perturbation at 24 h in MCF10A.TP53.M (Carcinogenome)
Set type: small molecule perturbation
Association: gene-small molecule perturbation associations by differential expression of gene following small molecule perturbation
Measurement: gene expression by L1000 assay

Increased expression (69):
TLR4, HBA1, PHKG2, ADO, ZNF586, TLR8, DUSP11, FPR2, PDLIM1, SLC37A4, PRKCH, ZNF134, ABHD6, NUDT9, DCUN1D4, TLR1, TRIM6-TRIM34, GASK1B, LILRB4, HBB, CR1, LAIR2, AOAH, ZNF211, P2RY13,
FGFR4, CLEC7A, LILRA6, PILRA, CCR1, ESRP2, MARCHF1, NPIPB6, RBKS, GCA, PTPRJ, DMXL2, MAFB, CLEC4A, MEGF9, CCR2, MNDA, TFEC, RBM47, CADPS2, CALCRL, LILRB1, CPPED1, KYNU, OSBPL11,
ZEB2, MICALL1, AZU1, C5AR1, FLVCR2, NBR1, NPL, FPR1, DHDDS, CSF2RA, ZNF761, CORO1C, SNX11, UBE2D1, TUFM, IMPA2, ANKFY1, VAMP3, WDFY3

Decreased expression (23):
PCNA, GDF15, MRPS16, CD320, KRT14, TCL1A, SPRY4, ATP5F1E, TLK2, PANK2, DDRGK1, GNAS, E2F5, TUBA4A, BPHL, ESF1, CD79B, FKBP1C, CAMLG, BACH2, ATP11B, ZFHX4, CDCP1
